Gene set: CPC012 NPC 24H-stock3s-04022-10.0
Species: Homo sapiens
Database: Enrichr library LINCS L1000 Chem Pert
Set type: genes differentially expressed after treatment with a drug or compound
Resource: https://clue.io/

Up-regulated or higher (116):
- ABHD2 (abhydrolase domain containing 2, acylglycerol lipase)
- ADAM17 (ADAM metallopeptidase domain 17)
- ADH5 (alcohol dehydrogenase 5 (class III), chi polypeptide)
- ADK (adenosine kinase)
- AKAP13 (A-kinase anchoring protein 13)
- AKAP9 (A-kinase anchoring protein 9)
- ALDOB (aldolase, fructose-bisphosphate B)
- ANKRA2 (ankyrin repeat family A member 2)
- ANKRD12 (ankyrin repeat domain 12)
- AOX1 (aldehyde oxidase 1)
- AP2S1 (adaptor related protein complex 2 subunit sigma 1)
- ASB4 (ankyrin repeat and SOCS box containing 4)
- ASGR1 (asialoglycoprotein receptor 1)
- ASRGL1 (asparaginase and isoaspartyl peptidase 1)
- ATP6V0E1 (ATPase H+ transporting V0 subunit e1)
- BAG3 (BAG cochaperone 3)
- BIRC3 (baculoviral IAP repeat containing 3)
- C5 (complement C5)
- CD40 (CD40 molecule)
- CD81 (CD81 molecule)
- CDHR1 (cadherin related family member 1)
- CLCNKB (chloride voltage-gated channel Kb)
- CLEC11A (C-type lectin domain containing 11A)
- CLN3 (CLN3 lysosomal/endosomal transmembrane protein, battenin)
- CPED1 (cadherin like and PC-esterase domain containing 1)
- CTF1 (cardiotrophin 1)
- CTRB2 (chymotrypsinogen B2)
- CTSE (cathepsin E)
- CTTN (cortactin)
- CUL9 (cullin 9)
- CYP2W1 (cytochrome P450 family 2 subfamily W member 1)
- DCAF10 (DDB1 and CUL4 associated factor 10)
- DLEC1 (DLEC1 cilia and flagella associated protein)
- DMWD (DM1 locus, WD repeat containing)
- DNAJB2 (DnaJ heat shock protein family (Hsp40) member B2)
- EP300 (EP300 lysine acetyltransferase)
- ERLIN1 (ER lipid raft associated 1)
- FASTKD5 (FASTK mitochondrial RNA regulator 5)
- G6PC2 (glucose-6-phosphatase catalytic subunit 2)
- GOLGA1 (golgin A1)
- GRID2 (glutamate ionotropic receptor delta type subunit 2)
- GUSB (glucuronidase beta)
- HNRNPF (heterogeneous nuclear ribonucleoprotein F)
- HUNK (hormonally up-regulated Neu-associated kinase)
- IDH2 (isocitrate dehydrogenase (NADP(+)) 2)
- IFNGR1 (interferon gamma receptor 1)
- IL16 (interleukin 16)
- IL21R (interleukin 21 receptor)
- ITGA5 (integrin subunit alpha 5)
- ITGA6 (integrin subunit alpha 6)
- ITGB3 (integrin subunit beta 3)
- ITPK1 (inositol-tetrakisphosphate 1-kinase)
- ITSN1 (intersectin 1)
- KCNF1 (potassium voltage-gated channel modifier subfamily F member 1)
- KCNMA1 (potassium calcium-activated channel subfamily M alpha 1)
- KLHL22 (kelch like family member 22)
- KRT5 (keratin 5)
- L1CAM (L1 cell adhesion molecule)
- MACO1 (macoilin 1)
- MBNL1 (muscleblind like splicing regulator 1)
- MLNR (motilin receptor)
- MMP1 (matrix metallopeptidase 1)
- MNAT1 (MNAT1 component of CDK activating kinase)
- MPZL1 (myelin protein zero like 1)
- MVB12B (multivesicular body subunit 12B)
- NEMP1 (nuclear envelope integral membrane protein 1)
- NHLRC2 (NHL repeat containing 2)
- NPAS1 (neuronal PAS domain protein 1)
- NPHP4 (nephrocystin 4)
- NPY (neuropeptide Y)
- NR2F6 (nuclear receptor subfamily 2 group F member 6)
- NRG1 (neuregulin 1)
- NSUN6 (NOP2/Sun RNA methyltransferase 6)
- NUDT21 (nudix hydrolase 21)
- NUDT7 (nudix hydrolase 7)
- OTOF (otoferlin)
- OXA1L (OXA1L mitochondrial inner membrane insertase)
- PCDH7 (protocadherin 7)
- PLXDC1 (plexin domain containing 1)
- PMPCA (peptidase, mitochondrial processing subunit alpha)
- PMVK (phosphomevalonate kinase)
- PNLIPRP2 (pancreatic lipase related protein 2 (gene/pseudogene))
- PODXL (podocalyxin like)
- PPARG (peroxisome proliferator activated receptor gamma)
- PPP1R14B (protein phosphatase 1 regulatory inhibitor subunit 14B)
- PRKAG2 (protein kinase AMP-activated non-catalytic subunit gamma 2)
- PSORS1C2 (psoriasis susceptibility 1 candidate 2)
- PTK2B (protein tyrosine kinase 2 beta)
- RAP2A (RAP2A, member of RAS oncogene family)
- RARB (retinoic acid receptor beta)
- RBM15B (RNA binding motif protein 15B)
- RBMS1 (RNA binding motif single stranded interacting protein 1)
- RFPL2 (ret finger protein like 2)
- RFX1 (regulatory factor X1)
- RPL31 (ribosomal protein L31)
- RRP8 (ribosomal RNA processing 8)
- SLC14A2 (solute carrier family 14 member 2)
- SLC27A3 (solute carrier family 27 member 3)
- SLC3A2 (solute carrier family 3 member 2)
- SNCA (synuclein alpha)
- SOD2 (superoxide dismutase 2)
- SOX11 (SRY-box transcription factor 11)
- SPINK2 (serine peptidase inhibitor Kazal type 2)
- SRC (SRC proto-oncogene, non-receptor tyrosine kinase)
- ST3GAL6 (ST3 beta-galactoside alpha-2,3-sialyltransferase 6)
- STXBP2 (syntaxin binding protein 2)
- SYNGR3 (synaptogyrin 3)
- TBC1D1 (TBC1 domain family member 1)
- TBX10 (T-box transcription factor 10)
- TCF20 (transcription factor 20)
- TFCP2 (transcription factor CP2)
- TM4SF1 (transmembrane 4 L six family member 1)
- TRIM13 (tripartite motif containing 13)
- TUBB6 (tubulin beta 6 class V)
- UBE2C (ubiquitin conjugating enzyme E2 C)
- VIPAS39 (VPS33B interacting protein, apical-basolateral polarity regulator, spe-39 homolog)

Down-regulated or lower (54):
ELK4, CSPG4, BLCAP, EXT2, HCG4, ZNF91, ELF4, ERBB2, BCAT1, NGRN, HFE, PPIG, CEBPE, COPB2, CACNA1A, EED, LINC00574, CDC42BPA, CDK2, NTRK2, ATN1, PIP4K2B, BHLHE40, VPS26C, EFNA4,
EML3, APBB2, FAS, C2, PGRMC1, CA12, IGFBP6, DOT1L, KRIT1, CTAG2, ZNF862, GNAS, NAXD, DNAJC9, CHMP6, ANGEL2, RPL39L, CALCOCO1, CHD3, CRK, ZNF821, ARHGAP28, SBSPON, ADAR, CYP2A7,
DAG1, ATP6V1D, HNRNPL, DHRS2
